# TYSND1

Organism: Homo sapiens
Source: Harmonizome dataset CM4AI KOLF21J CRISPRi Gene Perturbation Atlas
Set type: gene perturbation
Association: gene-gene perturbation associations by differential expression of gene A following perturbation of gene B
Measurement: gene expression by RNA-seq

trypsin domain containing 1. This gene encodes a protease that removes the N-terminal peroxisomal targeting signal (PTS2) from proteins produced in the cytosol, thereby facilitating their import into the peroxisome. The encoded protein is also capable of removing the C-terminal peroxisomal targeting signal (PTS1) from proteins in the peroxisomal matrix. The full-length protein undergoes self-cleavage to produce shorter, potentially inactive, peptides. Alternative splicing results in multiple transcript variants for this gene. [provided by RefSeq, Jan 2013] (NCBI Entrez Gene Database, 219743)

Increased expression (220):
SCNN1G, CD68, OR10AG1, PNPLA1, GDF9, TMEM121, GATA6, PTGS2, C21orf140, FSCN2, PTGER2, SLC30A2, LBP, C9, GPR20, GPR22, FBLN7, NT5C2, NOTUM, HTR3D, RPEL1, CRYAA, SPI1, ZG16, MNX1,
LKAAEAR1, NLRP3, NLRP7, POPDC2, ZNF726, IL23R, PCDHGA11, KCNU1, ABCA6, ACSL5, NOMO2, OR6F1, PLCZ1, FFAR1, CCDC80, GPRC5A, MSC, ELAVL4, PDE6C, GOLGA6L4, SLC6A3, AKR7L, COLEC10, ADGRE3, IZUMO3,
ALKBH4, SRMS, SLFN11, PVRIG, CYP26C1, ACOT1, FPR2, MTNR1B, SPATA31F3, HMGCLL1, RNF17, KLRK1, PTX3, CELF3, NPIPB9, KLRF1, MTTP, KCNJ5, APOA2, ZNF257, MANSC4, TSPO2, TMEM235, OR2AG2, RSPH6A,
LYST, PEAR1, SPDYE4, OR10A6, OR10A4, SH2D7, OR2AG1, FOLR3, UBQLNL, SPATA4, ENTPD8, C1orf232, BCO1, VWA7, COL17A1, RGCC, P2RX2, PRRT1B, SPINK9, AKAIN1, KLHL6, GRK1, CRYBB2, MYPOP, DUOX2,
LCN1, CCN5, SPATA46, TEX11, ZNF596, ORM2, HLA-G, PCDHAC2, EPCIP, WNT2, PLA2G5, SLC17A3, LRRC24, CCNI2, ZIM2, PRSS33, FAM240A, CFAP47, LRRC15, TBX1, DMRTA2, IL9R, ARL13A, AGAP2, ART1,
MMACHC, CMPK2, C9orf50, PTGDR, ABHD1, IRAG2, CPO, CLPB, HTR2A, SMIM22, ROM1, RNF222, TRAF3IP3, IFITM10, DBF4B, IFNE, SLCO1C1, SLC7A6OS, GPRC5D, CLCNKA, MT3, APOB, RGS11, EDN3, PF4V1,
ZNF541, CSTA, NECTIN1, SOWAHA, PMIS2, GAGE10, KCNK4, CCDC152, ENDOU, GUCY1A1, GP1BB, MYOCOS, MMS22L, HYAL3, CRYGS, LYG1, PRMT2, MOGAT1, SREBF2, BHLHA15, LCNL1, STARD3, BRI3BP, FPR3, ADRB1,
COPS7B, LMO2, RBPMS2, MUC16, SGCE, DYDC2, CBLB, CMBL, RARRES2, ADGRG3, LAMP5, TOMM22, ZNF624, PNP, ZNRF1, IDH3G, PCIF1, NKTR, ATG2A, ANKRD36B, SMURF1, FN3KRP, SLC7A14, ARF3, RPS6KB1,
MESD, TMEM41B, RPL19, ADAMTS13, C6orf52, MLF2, ZNF75A, MITD1, ZNF592, IRF1, CNRIP1, SLC10A7, AGGF1, NDRG3, NR3C1, SMARCA5, TMT1A, MAP3K5, LHFPL2, PLEKHM3

Decreased expression (100):
CCDC194, JMJD7, TAC1, SLC52A1, FOXJ1, ZNF597, SYT15, POMC, PRB3, H2AC16, MOB1B, PIWIL2, COMMD1, PLPPR4, H1-1, NSMAF, SPINT4, LRRC56, BTLA, KCNJ8, CRB1, ITIH4, PRDM12, SLC10A4, ADRB2,
BTK, H3C13, BNC1, HSPB6, FAM153A, MYT1L, TXLNB, C1orf53, SERPINA10, LRRTM2, OR8A1, ICAM5, BTNL8, KLK4, EGR2, IL11, PLA2G2C, LY6G5C, IZUMO1, STS, VWA3A, TMEM132D, VAV1, ERGIC1, MTO1,
NOXO1, LRRC66, PDGFRA, MAN2B2, SRPK2, IRAK1, TMEM62, DBNDD2, GALNT2, POU5F2, TFPT, GPATCH2, SLC30A10, THOC3, ZNF620, SALL1, IFIT5, RNF113A, TMEM216, ZNF106, GADD45A, ZNF486, EHHADH, PAPOLG, BKGD,
GAPVD1, MKX, RPUSD3, ANGPTL4, PCNX3, JPH3, GTPBP3, EFNA2, LOC105378220, TUBA1C, FXYD6, SZT2, OXTR, ENTPD1, CHERP, BAZ1B, TNPO3, EBF3, TMT1B, CSNK1G2, CHD4, GNPDA1, PTTG1IP, SLC36A4, VMP1
